Gene set: CPC006 HT29 6H-importazole-60.0
Species: Homo sapiens
Database: Enrichr library LINCS L1000 Chem Pert
Set type: genes differentially expressed after treatment with a drug or compound
Resource: https://clue.io/

Up-regulated or higher (44):
ADH5, AK2, ANP32A, ANXA11, AP2S1, APOE, ASRGL1, ATP2B2, BOP1, BTF3P11, C2CD5, C5, C6orf62, CBLL1, CCL25, CCR9, CDK13, CEP170, DHRS12, EDA, EPOR, FBXL12, FBXO9, GNAI3, GUCY1B1,
KIF5C, MNAT1, NOTCH1, PCDH7, PHKB, PLXNB1, POP5, RBFOX1, RFC2, RFX1, RHOV, SLC22A1, SLC30A10, SMC1A, SNCA, TRIM13, UBE2C, UBQLN2, ZNF821

Down-regulated or lower (50):
- G3BP1 (G3BP stress granule assembly factor 1)
- EHD1 (EH domain containing 1)
- GJD2 (gap junction protein delta 2)
- GPAA1 (glycosylphosphatidylinositol anchor attachment 1)
- TAFAZZIN (tafazzin, phospholipid-lysophospholipid transacylase)
- API5 (apoptosis inhibitor 5)
- GATA2 (GATA binding protein 2)
- IFT74 (intraflagellar transport 74)
- RECK (reversion inducing cysteine rich protein with kazal motifs)
- HFE (homeostatic iron regulator)
- MAPKAPK2 (MAPK activated protein kinase 2)
- SKIC2 (SKI2 subunit of superkiller complex)
- COMT (catechol-O-methyltransferase)
- MPP3 (MAGUK p55 scaffold protein 3)
- AURKA (aurora kinase A)
- CCL5 (C-C motif chemokine ligand 5)
- CACNB1 (calcium voltage-gated channel auxiliary subunit beta 1)
- COL1A1 (collagen type I alpha 1 chain)
- NPRL2 (NPR2 like, GATOR1 complex subunit)
- ANGPT2 (angiopoietin 2)
- CLN5 (CLN5 lysosomal BMP synthase)
- CACNA1I (calcium voltage-gated channel subunit alpha1 I)
- ACTB (actin beta)
- SLITRK2 (SLIT and NTRK like family member 2)
- COPS8 (COP9 signalosome subunit 8)
- SYNRG (synergin gamma)
- APOC1 (apolipoprotein C1)
- GABRR2 (gamma-aminobutyric acid type A receptor subunit rho2)
- NPC1 (NPC intracellular cholesterol transporter 1)
- ULK2 (unc-51 like autophagy activating kinase 2)
- CDK6 (cyclin dependent kinase 6)
- CHD3 (chromodomain helicase DNA binding protein 3)
- SKA1 (spindle and kinetochore associated complex subunit 1)
- ATP5MJ (ATP synthase membrane subunit j)
- CD163 (CD163 molecule)
- PSMD10 (proteasome 26S subunit, non-ATPase 10)
- RTRAF (RNA transcription, translation and transport factor)
- BAMBI (BMP and activin membrane bound inhibitor)
- ATP2A3 (ATPase sarcoplasmic/endoplasmic reticulum Ca2+ transporting 3)
- SGF29 (SAGA complex associated factor 29)
- CASP2 (caspase 2)
- COL5A1 (collagen type V alpha 1 chain)
- PRL (prolactin)
- EGR1 (early growth response 1)
- FXYD7 (FXYD domain containing ion transport regulator 7)
- ADAMTS2 (ADAM metallopeptidase with thrombospondin type 1 motif 2)
- ATP6V0C (ATPase H+ transporting V0 subunit c)
- DEFB1 (defensin beta 1)
- AKTIP (AKT interacting protein)
- ALOX5AP (arachidonate 5-lipoxygenase activating protein)
